Organism: Homo sapiens
Source: Harmonizome dataset Carcinogenome Chemical Perturbation Carcinogenicity Signatures
Set type: small molecule perturbation
Association: gene-small molecule perturbation associations by differential expression of gene following small molecule perturbation
Measurement: gene expression by L1000 assay

Increased expression (1000):
LARP6 ICAM5 TRIM13 ARHGAP22 KCNA1 PIK3CA NOS1AP DRD1 CHAC1 MEF2C CRYBA4 PRSS16 FRMPD4 AK5 ARHGEF2 IL1RAPL1 CNGA1 ZNF415 CRYBA2 CELA2B HTR6 DDX10 IL4R SCN3B RPS6KA6
NXPH4 SH3TC2 KLK5 JHY SLC30A4 CABP1 DGKB TNNT1 CAPN1 CEP15 NHERF2 CDH9 KIAA0319 ARPIN-AP3S2 ZNF350 CEBPD GIPR PRKCG FAM90A1 CACNG3 KIF1A VTCN1 EGF PRR15L LDOC1
CAMK1D DOC2A RASL10A PFKM KCNJ1 USP29 PRSS50 TRPC6 PLA2G2F ATRNL1 GHRH GPRC5D PSORS1C1 AIPL1 FCGR2B RASAL1 DNAI4 CLEC5A FFAR3 RHBDF1 TRHDE EDN1 ZNG1A CCRL2 APOL5
PTPRN GPR132 LDHB GPR63 FUT1 UBE2L6 THSD4 CNKSR2 TAGLN3 PDE6B INSL5 CCT8L2 CD22 COLEC10 ENTREP2 MAPK12 BSN HCN4 EPS8L1 MGAM2 ZFP36 KISS1 PDYN B3GALT5 SNAP91
NRGN WRNIP1 SYN2 CDKL1 FOS TEX13A FOLR3 ZNF175 GRM5 PRKCE CLDN7 SCN4A LGALS13 IL23A PDZD7 CDADC1 TULP2 ARMCX4 NCS1 EMILIN2 MYF5 FEZF2 HOXB8 BZW2 GPR15
GRAMD1C RTL8A KIF26B TREH GRIN2B EHF IL1B ZDHHC13 SLC15A3 RLN2 SEPTIN5 FABP3 SLC2A4 CAB39L CACNA1C GJA9 THEMIS2 OPRD1 CHD6 TM6SF1 PRDM9 CASS4 INSRR NYX PCDHB8
SPOCK3 KCNJ4 LRRC49 STYK1 RAD21L1 H2AP TLL2 CALCR ST7L GCG JPH3 EMX1 SSTR4 POU6F2 ADAMTS8 ADAM30 NOL3 SLC7A4 MSH4 SAMSN1 FSCN2 CSRNP3 MYO15A NR5A1 CD200R1
GMPR ADAM29 GFRA4 SYP ZNF613 UPK1A KCNH1 PRAMEF13 ZSCAN9 TERT PHEX SERPINB2 DUSP4 PRSS23 VENTX PRRG2 TMEM40 CFAP69 NALF1 DUSP11 GPR75 KCNE1 PHF24 ANKS1B HSFX2
H4C7 CFAP43 SEC14L5 OR7A10 MLNR KRT32 TAS2R3 OPN1MW3 SLC34A1 RUSC2 PRKN NPVF CLDN8 NRDE2 HTR2A MC3R IMPG1 CHRM5 CRYBB1 TAS2R1 SYT13 PPIL6 GUCY2F INS IFNW1
OR10H3 NPHP1 ZFAND1 SLC22A2 MYH4 NMBR TRIB3 POU1F1 PCDHGA9 PLAUR GRIA3 NPBWR2 GHSR ADGRF1 OPN1SW FSHR PLCH2 SPRYD7 HPCAL4 GNA15 SARS1 DLGAP2 ARL4C CD86 HTR1E
MTMR10 FGF5 PIK3R5 ADAM8 LINC02210-CRHR1 OR3A1 KLK1 PEX11A OR11A1 FGF22 OR10J1 ADRA1B CALY NFATC4 PAPOLB ZNF250 EXOC6B PLSCR2 RNF17 ENTPD3 GPR25 PDE12 IL12A EFNA2 GCNT4
PAX1 TFPT ZBED2 PEX5L CABP2 CCDC121 PLS1 AMIGO2 SLC5A2 DUSP28 OR2J3 SORCS3 MROH9 TLR1 NABP1 SSBP2 GP6 BTBD8 MUC1 CCL7 H2BC17 ZNF215 ASIC3 MAMLD1 PITPNM3
GFM1 CAMK2A HOXD12 TAS2R13 KIAA1614 TCEAL2 RAPGEF4 SLC9A2 FRMD1 NPY4R2 ARMCX5-GPRASP2 SLC27A3 H2BC3 DIRAS2 ARC CRHBP KCNB1 SPATA1 FGF23 ZPBP FAM13C OR1A2 KCNQ3 KIF24 CELA2A
BARX1 PCDHGA10 SLC24A4 OR2B2 BMP10 PNMA8A SOX1 DRD5 PCLO INPP4B GPR85 DNAJC28 CYRIA SLITRK2 DUSP21 RFPL1 GPR68 NDUFAF5 GABRG2 DHRS9 KCNC4 ARHGEF9 SPATA17 ASIC2 B3GALT2
MMP27 GLRA3 RAPGEF3 ARHGEF4 MEAK7 UGT1A8 CALHM2 OR2W1 PRKAG2 NT5E ANKRD6 C5AR2 GPR32 SLN CLDN14 GRM7 PEA15 TRPC4 LRRK1 ZNF701 HSPB3 TRIM49B DPF1 MCHR1 STOML1
MSI1 STARD8 PTK2B PTPRT BET1L IFNA1 RADX SERPINI2 THRB PNMA3 COL19A1 ATP2B3 NOVA2 TAB1 UPP1 NPAP1 ZBTB3 IL36R SPAM1 IL10 DOT1L HESX1 WNT6 IL25 AMPD1
DIPK1A SPATA6L H3-4 KLHL4 BACE2 KLK14 ZNF80 PITX3 KCNA10 CNTNAP3B AP4M1 OR1E1 RPL39L RIMBP2 BMP5 SLC5A4 CKMT2 ETV3 EGR4 GNAO1 TAAR5 MYO3A PAX4 VN1R1 OTUD7B
DENND2A GCM2 ATP8B3 KCNJ14 SNCB RYR2 A4GNT ZNF804A TIMP2 CA7 ZNF254 F2RL2 NAMPT CUZD1 SPINT2 OR3A3 GK2 DGKI NGF IL1RAPL2 MORC1 PMFBP1 IFNA5 MIMS2 AGTR2
CHRNG FGD2 IFT56 GHR ZNF214 OR1G1 NCF2 AICDA PPOX LIN7B GPR6 FOXG1 NOTCH1 KIAA0513 SCN10A OPRK1 SSTR3 MAPK11 SPICE1 MMP23B RAVER2 TANC2 OR1D4 IL1R1 WNT7A
MRM1 SLC4A3 GLRA1 PNLIPRP1 TEF MSRA NACAD OAZ2 MC5R GNAT1 SLC17A7 RIPK2 TMPRSS3 NKX2-5 ANKRD37 PRDM12 PLA2G7 FLNC SLC5A12 PCDHGA11 MYH2 SRPK3 KCNK13 HCRTR1 LINC02854
STIMATE RAB27B MAP2K1 GABRA5 GRIK3 ATP1B4 EFHC2 LRRC8B TMSB15C LOC100652777 BTC KRTAP2-3 KLK8 XCR1 TYW2 MOCS1 CDK5R2 IFT27 HTR1B PDHA2 PRKG1 ADCY2 PLEKHH3 CD9 AQP8
B3GALT4 MAGEC3 LBX1 IAPP SHB FOXE3 TLR3 VGLL1 BAIAP3 AP3M2 GPRIN1 SCN2A KLK15 CCDC33 RHBDL1 SLCO3A1 MILR1 FCN2 HRH4 TOLLIP KRTAP9-9 TLN2 ADRA1A PCDH11X EIF5A2
SSX1 SLC30A3 TSBP1 GPR153 CLUL1 SLC13A1 PDCD1LG2 SOCS2 SLC9A3 LCOR MYL2 IGFBP3 MBOAT7 ALX3 EPHB1 WWC1 MYH1 B3GALT1 SCN2B PAX8 TEX12 LDAF1 ARMCX1 CACNB3 UBQLN3
CRYM RAB40A CMAS AJAP1 CA3 PAQR5 CACNG2 NPTX2 TRIM11 APOBR MAP3K20 CHRM4 FAM204A CAPN11 KRT83 PFKFB3 OR12D3 CUBN ELOA2 STXBP5L PTK6 C3AR1 CDY1 GNAT2 VPS16
ZNF749 WDR7 GUCY1B1 KCNQ4 CNGA3 ST8SIA3 TSPAN2 TNFSF11 HDAC9 GABRB3 BRDT PYY SYNPO2L SST CAPN9 DAGLA MPIG6B MMP2 CCDC144A ADAM21 CRELD2 OR3A2 PKDREJ CDC50B ZNF674
GUCA2B PURG NR2E3 ARHGEF38 NECAB2 SLC6A12 ALLC CLEC4E CNTN5 THBD KIR3DL1 ZNF471 NOX3 UPK2 CYB5R2 PPIAL4H GAD2 TSSK1B NUCB2 NPR1 DNALI1 PPP1R16B MEF2B LRRN2 OR2H2
SPACA1 ADAM18 NACA2 NEK11 SRI SPINT1 HOXC5 SMIM40 PGK2 TMOD2 ASIC4 NME7 SH2B3 TTYH1 DOP1B ST6GALNAC5 MS4A12 TMEM223 TSHZ2 RAB6B ADRA2B HSD17B1 AGPAT4 INPP1 GJA5
CELA3B CTAGE1 SIGLEC5 CLK3 NEB EID1 AGBL3 ACVRL1 SHC3 GRM3 UNC13A CDCP1 SNCG POU3F4 MYO9A FSD1 EXO5 AGAP2 KCNB2 TAS2R16 FGF16 FCGR2A NEUROG3 INHBA SEMA7A
NR1H2 ADAP1 EFNA5 CARS1 FOXD3 TPBG PLA2R1 H2BC6 SCN8A AANAT RTP4 STON1-GTF2A1L KNL1 KRTAP5-3 TSHB GPR173 CMKLR2 RRAS ZNF287 GRIN2A BTG4 HIC1 KLK6 IFT54 NTNG2
RAD51B SPTBN2 CHST4 POM121L2 TIGD6 CCNA1 SLC25A30 ZNF141 BICDL1 LZTS3 OR2F2 IRF5 MTUS2 ZNF157 TP73 CYLC1 CCDC92 CDKL5 TTLL7 GTPBP10 H2BC12 RIMS1 PTGIR GFPT2 TTC22
TNIP3 SCRT1 FRMPD1 PDE1B TRIM36 IFNA8 AIRIM CDH20 TCP10L GNRHR DRD3 CLCF1 IQSEC2 USH2A SERPINE1 AVPR2 DCX BBS9 H2BC15 ADCY10 FAM135A MROH7 CFAP46 SIGLEC8 FOXB1
ADAMTS20 SCARF1 GPR162 SIGLEC6 NOX4 RXFP3 PDE6C HUNK ZNF132 ZNF671 SIRT4 MX1 SIGLEC9 COQ8B FAAP24 OR2J2 ZNF780B TRHR SPANXB1 GADD45B IGFBP5 PARD6A FPR3 POU3F3 GSC2
PLEKHG3 DOK5 NPFFR1 RBM15B PTX3 TCEA2 DTX3 CHRNA1 TREM1 IL12RB1 MYH7 IRF6 MSTN PTTG2 FMNL1 GUCY2D PLA2G1B GRIK4 FOXL1 RUNDC3A SCN3A RIPPLY3 SARM1 SLFN12 LEFTY1
PGP FFAR1 ZCCHC10 VPS50 IL12B ARHGAP25 ESM1 SYT5 PREX2 OR10H2 ZNF362 ELMO3 HTR2C SPO11 FNDC8 SPI1 TUBA4A GPC1 CHRNB4 PACS1 ZNF507 SLC12A1 DYNC2H1 ACTN3 TSKS
PPEF1 FKBPL CLCNKB ELAVL4 TUBB6 REM1 EVI2A NXF3 TIMP1 IL3 RFX1 ZNF81 SOX2 TNFRSF6B DNAH6 OCM2 MAGEB4 PCDHA10 RAPSN IL37 TAS2R4 DMRT1 BEST2 PRAMEF10 PRMT8
MAP3K7CL EPN3 POMC HOMER3 NME5 PHF1 MTMR7 CPA1 KIR2DS2 CYLC2 RGL4 SCN11A GSG1 KLHL41 IL15RA THY1 CCR3 EMC10 CYSLTR1 MS4A2 HDGFL3 ZNF682 NNMT TAS2R9 PRDM16
ZNF675 IER5 NTSR1 CHRM2 GP9 VGLL3 OR2C1 TRIM39-RPP21 SCNN1D CACNB1 ZNF343 H2BC11 ZNF221 SOX14 GABRG3 ZNF440 CSN1S1 GTPBP2 FAABTP CRISP2 KALRN ATF3 ZNF257 PLAAT2 RGCC
KCNMA1 FLT4 TRPC5 MC4R PDE4A ETV2 EPHA7 TBCEL TULP1 PTPRE FAAP20 SCGB2A1 XIAP INSL6 IQSEC3 PTGS2 RPS6KA2 ZNF354A OMP HIGD1B DIAPH3 DNAI1 CRYGA TAS2R7 USP2
EML1 LRTM1 TBX1 PDE7B EFNB3 KCNH6 PTN ROBO3 ADAMTS12 ITGA5 LYZL6 RFX3 SACK1E SLC1A7 RAB3A MYBPH TAS2R8 WNT2 ZIM3 DNAJC17 CEACAM8 CMKLR1 NCR1 ZNF93 FGF12
TREM2 ANGPTL3 OSGIN2 CCDC40 CCDC87 DGKQ OR7C1 GABRP CINP IL24 PRICKLE3 LRRC2 KMT2D PRSS3 PTPRR ERBB4 MLLT11 PARP8 CHRNA6 TIMM10 GUCA1B SPIN2A BCAT2 RIC3 KLK10

Decreased expression (1000):
RPS4Y1 RHOB APOH ANXA5 ALDH1A1 APOA2 C5 AHSG S100P MCM3 ITIH2 APOB APOC3 CEBPA EZH2 PROS1 ETFB THAP11 SERPINC1 SESN1 SLC5A6 GPC3 EML4 SEC23A CCNA2
B4GAT1 APOA1 ASCC3 CD320 KIF20A FBXO7 MCUR1 MAP4K4 EPB41L2 AMBP TARBP1 NNT NIPSNAP1 SCAND1 LYZ SKIC2 ASPSCR1 HMGA2 DDX5 AKT1 ANKRD17 PTCD3 ZBTB35 FBF1 RAB4A
MBTPS1 MRPS2 MCM10 RSAD1 SERPIND1 KDM3A AGMAT ZMYND11 PCBD1 TPX2 TBP ANKRD10 MTTP NCOA4 ANAPC1 TOP2A ARL5A URM1 PHKB LBR TFB1M PMPCA ALDH18A1 RPS6KA3 PLOD1
CNNM3 TMEM135 PLK1 GMDS ASGR1 PUM2 MBNL3 PRPSAP1 FABP1 PYCR1 APOE PYGL COL9A3 FOXRED2 SULT1A2 APOM POLDIP2 GLT8D1 MRPL19 CD99 KDM1A F7 IBTK SLC17A9 FAM8A1
ORM2 ABCG5 CRLF1 REV3L NHERF1 POLA1 MTPAP IQGAP2 YME1L1 RNASE4 A1CF HADHA TRAM2 UBP1 PAAF1 ODAM SLC7A6 GOLPH3 ORM1 SLC41A3 ASGR2 RBM6 SSR1 YTHDC1 MGST2
TRPC4AP TIMM13 PECR SLC38A10 RNASE7 LGALS3BP BIRC5 HPD COMMD3-BMI1 SIGMAR1 LANCL1 NUP210 ARGLU1 CFI DDB2 BCAS3 PARP4 NAGPA MCM5 USP8 CNDP2 ERLIN1 VTN ACY1 SPOP
LRP5 CPVL VIL1 KIF1B CHPT1 ATMIN HACD2 ABCB4 APOC1 PDSS1 MEX3C PPM1D UQCC1 SEC31A SERPINA7 IGF2R ACIN1 ABCC2 BCLAF1 IL2RG ENDOG PM20D1 MAGED1 UQCR10 PPT2
CENPA HELZ FGA GNA11 TLE1 CEP85 GTF3C3 PROM1 SCAF8 PRCP UGGT1 KIF14 XYLT2 PEBP1 RBP4 BLMH CDCA3 CASP3 PHB2 AFG3L2 PON2 TIA1 CEP43 GPATCH8 EHBP1
ABCE1 FGG SORD CSK IFNGR1 PDLIM1 PSMG1 CPB2 NCK2 DUS1L DHFR GCSH DLGAP5 SERPINA10 PPP6C ADI1 DDB1 RBM14-RBM4 HSPD1 PGM1 RPS6KB1 MTX1 ERBB3 KRT10 BTN3A2
STX17 CRYZ TOMM70 GNPAT YIF1A PIPOX PLAC8 MRPL12 SULT2A1 SRRM1 CYP27A1 C3 NR0B2 DHRS11 TF ATP1B1 SEC16A TTC38 AUH ANG WDR43 HMMR INPP5A RPS15A RETSAT
UBIAD1 FGB ANP32E DNAJC9 SLC39A6 CSE1L NCBP2 ALDH4A1 TMX1 CYP1A1 APPL2 TLCD3A MPZL1 NT5DC2 PSMB1 MARCHF7 IARS2 P4HB CHKA ITIH3 ACSF2 USP14 UBE4B AXIN1 UGT2B28
OGFOD1 IL17RB KIF5B FRS2 CAPN7 UCKL1 PPP1R8 HNRNPR CIDEB CAPRIN1 LYSET GOT2 SAC3D1 ABCF3 SLC25A13 ZMAT3 SERINC5 ANKRD40 TMT1A ZBTB24 ZNF266 ANP32B CLOCK SOAT2 ZNF556
SERINC1 PCYT2 ZMPSTE24 NME4 SKIC3 C4BPB PJA2 TXNDC5 TBC1D4 DECR2 ASXL1 EMC8 SERBP1 RPN2 SLC37A4 GLG1 GRSF1 LRPPRC HEATR3 QARS1 GAA AKIRIN1 ALG8 SERPINF1 ATP6V0E2
SERPINF2 SCCPDH POLR1A KCTD3 SEC24A SNX5 CDK6 NCSTN KMT5B RPS27 RPS6KC1 ATP13A1 KLHDC2 KDM5D NCOA6 FXN MED23 GTF2H5 ETV4 HACD1 PFAS GSTA4 CDCA4 PGC MEMO1
UQCRC2 RIOK2 ADGRA3 ATAD2 DIXDC1 SPTLC1 PSME2 LMAN2L RFC2 RBBP4 POLR2B B2M CRYL1 HLF SLC35H1 SUPT16H ATP5F1A SUV39H1 MRPL3 RPRD2 SPTBN1 SPAST ABCB6 EDF1 IGFBP1
ASF1B PRP4K AIMP1 PDE3B DDOST HACD3 MRPS7 TUG1 DNMT3B CHD1 DBF4 PALB2 NDUFA10 CRTAP UXT MTMR4 MAD2L1 CNPY2 GTPBP6 TUBD1 NELFB ZNF428 TM9SF2 PRPF39 TGFBR2
GGH S100B CXADR SF3B1 EIF5B DHCR7 CEP76 QDPR COASY PRKAB2 NDRG3 SAA4 BUD23 DUSP9 RPL11 CDC6 WAC F5 SLC27A2 SREK1 C2CD5 WAPL STAM GINS2 LIME1
MEP1A P3H1 ABCB1 KAT7 PREB DCPH1 POLG2 FOXN3 NPR2 BZW1 CSTF3 SERPINA3 ABHD14A VPS54 ATG9A CDH2 IST1 BRD3 USF2 GALNT2 MPC1 MCCC2 MTIF2 VDAC1 LRRC47
ZBTB11 ARB2A ASXL2 RPL35 AGBL5 MPPE1 UTP20 SCML2 MLEC RMND1 NAP1L4 IDE REXO4 ATP5PD FKTN COCH TMEM214 OSBPL9 GCH1 MDC1 RTCB ALG9 CCDC85C TMEM131 MTR
RNF220 EIF4E HNRNPK ID2 PRPF40A RACGAP1 OGFOD3 HLA-A EMC1 RELN ATP1A4 HSDL2 PHACTR2 CD96 DAZAP1 GOLGA1 HADHB COX15 ZWILCH VRK1 FKBP3 ORC6 AAAS EVL RYK
DMAC2 FPGS UNG NUP133 CHURC1-FNTB NCBP3 CASP7 STAT3 LAMC1 ALG3 PNPO BST2 HDAC1 SH3D19 NUBPL PSME1 VAMP3 SSUH2 WDR12 ZHX2 MZT2B ATAD2B PITRM1 PCMTD2 MAPKAP1
SRSF2 GTF2I TTK IL13RA1 PCCB ITPRID2 IKZF5 NUP43 CHPF ASH2L SIAH2 ZNF189 DONSON GLUL CD164 NUP93 MDH1 PPM1H DTL PCYOX1 VPS52 HSD17B10 NUP160 DDHD2 LCMT2
PIGG UBB PHB1 ERC1 LUC7L3 SMYD5 RNF144A DPH2 QPRT UBE4A MUL1 PMF1-BGLAP SUZ12 CTSA CCT3 EAPP PRKCZ TRIM26 PDF SEPHS1 OXA1L TMEM185B TTF2 KIF23 GUF1
TDP1 SNF8 DDX3Y RNF43 NOLC1 SMCHD1 ATP5MC1 NAA35 NONO ASF1A NDUFB1 ITGAE LOC112694756 POP5 CTDSP1 CLTC MYLK MPHOSPH9 LDLRAP1 SPTAN1 RBL2 KRT1 MDN1 FAM169A TMED7
SLC25A2 PLCG1 TBC1D5 CLUH PIGZ MRS2 XPO6 GLB1 POGLUT1 STMN1 AKR1D1 ARID3A SENP2 PPP2R3C HNRNPU NSMCE4A PSMD10 ATP7B ZNF443 CNOT1 UPF3A ACOX2 CCNG1 METTL8 CPNE1
HNRNPA2B1 PIGB TCTN3 MUTYH RMI1 PIK3R4 JARID2 DDR1 ACBD4 CARMIL1 NARS2 SRSF3 SF3B4 NASP CDR2 THUMPD1 SMG8 LAMB1 GALNT1 CAPZB VKORC1 PRPF4 RFX7 GPBP1L1 PPP2CA
A2M NIP7 APEH SP3 CBR4 KANSL1 NCOA3 PAICS ANAPC5 CLEC16A SMARCD2 GMPPA GLDC ENOPH1 STX16 CASZ1 MBL2 HSPA4L CNOT9 GPS1 RPS13 SCML1 SORL1 SGSH MIS12
USP7 NMD3 DHTKD1 PEX10 VCP DOLK MMD STOM RPS8 NEK9 EXOSC10 CERS2 SPG11 ERAL1 DDX19A EIF4H OTUD3 MCM7 HAAO PRKAR1A TULP4 ABCA5 MMS19 FAM168A BAHCC1
XPO1 FAM20B GCFC2 CDK4 LGR5 CENPN KDELR2 RBBP6 DOLPP1 LRRC59 HMG20A EEF2 SLC25A10 SPC25 SEPTIN2 PPP2R5D AKR7A2 RANBP2 ANGPTL8 IVD CPNE2 LIMA1 SPDL1 POGLUT2 MAN1B1
ERAP2 DCTN4 DNAJC10 PICALM TOR1AIP1 CRY1 FN3KRP SEPTIN8 SNX24 PCBP4 TOMM6 CKAP2 IPO5 LRBA PTTG1IP IMPA2 DEXI CIAPIN1 CAAP1 JADE1 GYG2 ENTR1 TMEM260 SLC43A1 SMAP1
TIGAR TENT5A PHF10 ABCD1 ELOVL2 EIF4B SPAG5 PABPN1 SLC26A6 TESC PCNA MRPL23 FMR1 CIRBP ADH5 LARP4 C4A WDR82 EXTL2 PISD APOC2 SACS MREG PBK NCAPH
TUBGCP5 CHD1L MAP3K4 NBAS NISCH G3BP2 BIRC2 THOC2 SEPTIN6 ALAD CASC3 SACM1L CHL1 CTSC LONP2 MTUS1 BMP4 TRAPPC2L RPL39 TGOLN2 GMCL1 IGF2 IPO4 HDAC3 NPLOC4
SFI1 RPS26 RWDD3 VWA1 BCL7B RPS29 ECHS1 SHCBP1 GRID1 CPPED1 PNPLA3 ATRAID FZD7 ASAP3 IL32 PAPSS1 TYR ANKFY1 TAF11 FKBP10 EWSR1 SEMA4D GJB1 HSPE1 TMEM33
DCTN5 SRSF1 AP3B1 HEATR1 ACOD1 MED24 DENND1C REST PDIA4 TSPAN6 SLC30A10 GATA4 TNFRSF10B EMID1 RANBP9 GIGYF2 HMGCS1 PRPF8 RPL27A BRIX1 DAG1 AGL FEN1 HYAL2 ISCU
CTSH TACC3 NQO2 SLC25A20 PHOSPHO2-KLHL23 THAP12 COLGALT1 XPC DDX46 TOE1 SLC22A5 DUSP14 SMAD2 ROCK2 FGL1 MYL5 EIF3I ELAVL1 LAIR2 SET FASTKD1 POTEF SPAG9 PNN GALE
RBM15 CPAP RBM25 ACO1 CCNB2 CLPB PRKAG1 UBE2G2 SRP54 TSTD2 ACTG1 FBXO5 LPGAT1 RPIA ATP5F1D SCFD1 CEP350 RPLP1 OIP5 GALK1 ZAP70 ALG6 SOCS6 PDIA5 FLVCR2
MAT1A RABEPK RBM10 ERI2 STARD7 SLC30A1 MMP24-AS1-EDEM2 COX5B S100PBP RRN3 MEN1 CNIH1 COMMD3 ZBED1 EHHADH ERH DCXR VPS26A MTO1 CAMKMT KANK1 RTRAF KPNA3 SMIM10L1 LCAT
U2SURP KIF2C MACROH2A2 NUP85 ZNF652 HNRNPF PDCD2 TP53 SCD GDI2 RPS27L HDDC2 TMEM184C LRRC61 DMXL1 RPL30 SF3B5 KIF15 SETD6 CDIPT GZMA USP1 SECISBP2 FBXW4 GAPVD1
COQ3 RHOBTB1 NOL8 IDI1 CHCHD3 TTC3 MAGT1 ACTMAP STK25 DGKD LOC128125822 AGA OXLD1 GMPR2 PPIG INTS9 ESD NLRP4 SREBF1 PRUNE1 ATP5MC3 TRAPPC8 VPS4A SOBP ABCB7
UNKL EIF3CL BBS1 SIRT7 CCDC86 TOR1AIP2 ITGAL TRMT5 LIPC MED13 PARN CMPK1 WDR59 RFC3 TRIAP1 RPL37 HSD17B11 XRCC5 MTARC1 CES1 RPL18A CYBA PAXIP1 CHEK1 HP1BP3

Set: CRCGN015_HEPG2_48H:E13
bisphenol-a 99.96 um perturbation at 48 h in HEPG2 (Carcinogenome)
